Organism: Homo sapiens
Source: Enrichr library LINCS L1000 Chem Pert
Set type: genes differentially expressed after treatment with a drug or compound
Resource: https://clue.io/

Up-regulated or higher (87):
FUS, ODAD2, NVL, ABI2, OXA1L, L1CAM, SORBS3, VEGFD, LSM14A, CCNA2, FCN1, ARHGAP35, SMNDC1, CUL5, APOA1, DCAF11, CRELD2, AGK, LOXL1, CALU, PROS1, CCNF, GPD2, ANK1, QKI,
FBXO9, CBLL1, FXN, BCL7C, CLASP2, TBC1D31, SYNE2, GRM4, CCZ1, LINC03124, ATAD2, FAM182B, ITPR1, CLEC4A, GREM2, FRS2, DSTNP2, TAF1A, RHOV, GPER1, KLK3, TLCD3A, CALCRL, ELP4, C6orf62,
DBP, GNAI2, GABBR2, CD63, ARHGAP6, HIGD1B, COX7A2, COA1, RASGRF1, BIRC2, CAPN10, CD3E, CRYZ, RAD50, CCND2, NPY, NOL3, EIF3A, CAMK2B, IFNGR1, EBP, CAPN1, ODR4, PKP3, TRIM13,
CEBPD, GTF2H3, HBB, ADCYAP1, FZD9, COPS8, HK1, CCT6A, ARHGAP33, GGCX, EI24, HCCS

Down-regulated or lower (70):
DOC2B, BSPRY, CDK10, RNMT, ADAMTS8, CEP85, CHI3L1, APBA2, PFKL, HNRNPL, COL18A1, FRS3, NREP, FKBP4, HSP90AB1, HLTF, EIF4E2, EED, DPP6, ICAM3, CTNNA1, HLF, MELK, IGHM, ABHD2,
FKBP8, CLEC1B, CD84, FNBP1, CSRNP2, ECEL1, ALDH9A1, ALDOA, HEBP1, CA12, ZNF586, DNAJB14, CACNA1I, GPX7, HSPH1, CSRP2, ATP6V1D, GABRE, FOXO1, FAM13A, ALOX12, SLC11A2, GPC4, ARL14, CDC40,
NUSAP1, CYLD, SESN1, SH3BP5, ANXA11, KLHL21, FTCD, DRAM1, ATF7IP, LPGAT1, DLGAP1, RGS10, CEP57, PLEKHH3, GNL3LP1, CLPTM1, BCL6, GTSE1, LYN, GFRA2

Gene set: CPC006 MCF7 6H-azd8055-10.0
